CPC010 HT29 6H-k784-3188-10.0
Homo sapiens, Enrichr library LINCS L1000 Chem Pert

Set type: genes differentially expressed after treatment with a drug or compound
Resource: https://clue.io/

Up-regulated or higher (166):
NUP214 ST3GAL6 SYK AP1M2 PMM2 CEP76 CD81 CDADC1 EDEM3 MNAT1 DLEC1 FAM149B1 EP300 HNF4G C5 CNTN1 HLF PTK2B BOP1 HOMER2 IGFBP2 MELK BCR CDHR1 RARB
ARID1A CNPY2 PNLIPRP2 CENPI DDX18 EIF6 KLHL21 CASP1 INTS3 ANKRA2 ATG9A POLE2 CAV2 ATP2C1 CCHCR1 SH3BP5 CCKAR ALDH3A1 BTG3 DERA ARID5B MAIP1 HSPH1 ADH5 SYNGR3
HNRNPM ARL2BP FBXL12 DDX28 FDFT1 ELAVL1 CHMP1B NR2F6 ACTG1 CCL25 REG1CP ATP2B1 XYLB HLTF ABCA1 ANKRD12 PDIA6 DNAI2 IGHM RBM15B FZD3 PHGDH CDC40 NREP LAP3
AZGP1P1 BAP1 MPC2 DUSP5 B9D2 PMP22 HEG1 CREB1 CAV1 KBTBD2 CLN3 CACNG5 RHOV HSP90B1 ITPR1 AKR1B1 C11orf71 NALF2 AASS HNRNPAB ARHGEF15 CENPM BSPRY ESR1 DICER1
ERLIN1 AMZ2 APOE VWA7 ADRA2A ASB4 EDA CD44 ATP6V1C1 CCL18 SORBS3 ERGIC3 UBE2C XPNPEP2 CYLD JPT2 AGO2 CLDN7 LYRM1 HEMK1 CRKL HDC CRBN AK2 FOXC2
COL1A1 DGCR11 SMC1A VAV3 HEBP1 ITGB3 E2F2 CCDC106 ABCA5 LOXL3 COQ8A CD244 CCR9 AMT ARHGAP22 AGK TMEM258 GLP2R ATP11A SOX11 ARHGEF3 CREB3L1 EPB41L3 ASIC2 PMPCA
C11ORF48 GPR22 CST8 CAPRIN1 UBQLN2 CCDC59 YJU2 ZNF586 RBMX RAC2 CAPZA2 GABRB3 BCL10 CTBP1 TRAPPC11 ACSF2

Down-regulated or lower (44):
CTTN PSMD10 CCDC15 BCAR3 PLCB3 HBB HUNK YRDC TEAD3 AURKA CRYBB1 MTCL1 SLC22A17 ALDH9A1 TP53BP1 TALDO1 LPGAT1 CLEC1B EGFR PRMT8 CCL8 NRIP3 CA4 PLEKHH3 OXCT1
JMJD6 ASS1 ADK GNL3L ARL6IP4 NRSN2 KAZALD1 ARHGAP33 CCKBR CCZ1 IRF5 GFPT1 ALDOA HDAC6 HTR3A DTNB STAT5B AJAP1 NR4A3
